Organism: Homo sapiens
Source: Enrichr library RummaGEO DrugPerturbations 2025
Set type: genes differentially expressed after treatment with a drug or compound
Resource: https://rummageo.com/

Up-regulated or higher (1807):
MGME1 PRPF18 MPHOSPH8 NBPF14 NFAT5 HADHA STT3B ATL2 CCDC159 RTL5 MAST2 TM7SF2 GCA LMBR1L NBPF10 UBE2D4 PRC1 CCDC6 AURKA SYAP1 GPAM LIN9 MAN1A2 SGO2 FAM91A1
RAB3IP B4GALT4 ITIH4 PICALM EPAS1 PIK3R3 NBPF3 ANKRD12 SLC35B3 SNX29 WBP1 SF3B1 CKAP2 SPPL2A ZCWPW1 TAC4 ARRDC3 RAP2A DIP2B ATF7IP2 CNNM4 STX17 UBTD2 FGD6 GNAI2
RFX3 SCAPER TMOD3 GEN1 HPS3 FAM177A1 ACTR3B EIF4EBP2 H3-3B AGFG1 DELE1 UBR4 ZKSCAN2 SPAG1 KIAA0319L SRXN1 UBE2D1 FLNA GPS2 METTL25 C2CD3 SLC43A2 CTSV PHF20 EFNA4
XPC CBFA2T2 ETV5 FYTTD1 RPS6KC1 HACD4 PRKCA DDX3X MFN1 VWA8 TNKS SACK1D SPECC1L FAM219A EEF1AKMT1 ERCC6 RNF10 KBTBD2 B3GNT2 DMXL1 WDR19 GDE1 DAAM1 HMGB3 TAX1BP1
HMGB2 BPHL TMEM9B MKRN2 SEPTIN7 MAML2 TRAPPC8 PPP1R21 ZNF404 ITSN2 CSRNP2 C18orf54 WDR7 HOXA10 RAB5B PNPLA8 PGM3 FAM3C CLTC VPS39 ARHGAP12 TWSG1 CCDC117 CCNG1 PIAS3
PXDN ZNF638 CAMLG DLGAP5 HIBADH ADI1 FBXW7 RALGAPA1 PPFIBP1 ANAPC16 ARFGAP3 PPM1L MGAT5 C10orf143 ARFIP1 CRYBG3 CASP9 ITPR2 KCTD21 HACD2 DNM1L TNRC6C UBE2H LRGUK SNX18
TP53INP1 OAZ2 ADCY6 ADAM10 KMT2C VPS37A EGR3 CD86 CNOT7 DDX60L CYTH2 ASAP1 KATNIP CDK19 FLNB SWI5 PLPP6 NDUFB3 SAV1 UBXN7 CEP55 MERTK NEK1 NABP1 PEAK1
MTMR3 ARHGEF7 WDR44 MAP4K4 GGNBP2 DPYSL3 RPL12 CLDND1 SNPH FGGY OPTN PRKCI LNX2 VPS8 PPP2R2A ZNF266 ALDH9A1 AZIN2 OSTF1 NCOA5 YTHDF3 TRAPPC10 UBL7 PNMA1 PTPN1
CCL3 NIT1 KLHL12 TOM1L2 YWHAB CCSAP PPM1B CDC27 SKP1 PRKAA1 FAM50A DHX34 ATP10D PPP2R5C EVI2B KLHL3 RALA WTAP TRAK2 H6PD MKI67 TMEM50B MIMS2 GSKIP HAUS4
RYK RSAD2 ABHD2 SCPEP1 NOL3 TRIM38 RECQL ITGB1 ACSL1 SDCBP CPE RABGEF1 ZYG11B DCBLD1 GLB1 PTPN2 SDSL NAGK LRRFIP2 ERBIN MYBL1 SPIDR TUBA1C KLF2 TTPAL
THEMIS2 HPSE CFAP44 SPTLC1 UBC CCDC88A LASP1 RNF20 SMC4 SSH1 STARD4 ANXA5 SLC37A2 CXCL8 CLSTN2 TMEM59 CASP4 STRADA ANGEL2 AMFR CEP85 C17orf67 PPP3CB RHBDD1 PAG1
MAPK8 MFSD11 GALNT1 CHPT1 PITRM1 ZMAT1 PANK3 TPM1 LONP2 SMIM14 CEP19 THOC1 MOCS2 ZNF780A TTC28 SYNGAP1 PCBP3 HINT2 F11R DECR1 CYRIA SRD5A2 HMGCS1 TEX2 LBR
OBI1 TAPT1 OLA1 TVP23C-CDRT4 MEIS3 ARPC5 STK17B TXNDC12 RYBP SLU7 SNX6 CDC20 CBX3 TACC3 SIK3 KNSTRN IFT80 HSDL2 CRISPLD2 ALPK1 AHCYL2 NOA1 AP1S2 PELI1 MAPK1
SLC45A1 CUL3 TENT4B IFI6 NFKBIA HSPA8 PAIP2B HIF1A PAQR8 PCMTD1 UBR3 H1-0 NBPF1 BNIP3L ATF7IP VEZF1 SPAG9 MACF1 FUT8 VPS16 ARHGAP15 TOX4 SOAT1 NLRP1 PHKB
CPEB2 MPRIP TMEM170A SSBP3 PSME4 FAM149B1 SLC66A3 SOS2 SERINC3 LMO4 ATP6V1D BKGD TBCEL ZNF697 PHYH ELF4 SMAP2 MAPKBP1 SYNC ISOC1 SEC31A SIRT2 USP32 PCCA CCNDBP1
PHGDH ABHD18 USP40 TPK1 MICAL3 IFT88 STK10 MASTL C1GALT1 DYNLT3 SNX14 RGS2 EPHB3 SNX1 ITCH CALM1 ETFRF1 RNF19A CPLANE1 ARMC2 LAMP2 CEP128 MICU1 PI4K2A INPP5F
SKA2 NRGN WIPI1 WDR47 KRABD5 PIMREG STAM2 TTK ZBTB11 HMGCR USP12 EML4 TRAPPC9 NFKB1 DCBLD2 DZIP3 MLLT3 PM20D1 TMX4 S100A13 OGDH ING3 USB1 DHX36 C5orf34
JUP FAM53C CDC50A TM9SF3 NT5DC1 SERPINI1 MTMR12 STK38L TATDN1 TDRKH HSP90AA1 TRIM4 TLR5 BCAS3 SATB2 MOSPD1 HHEX TPR CPNE3 QKI PLK2 ARIH1 KDM4C INPP4A CEP192
ACER2 RAB2A UBE4A LRBA GLE1 TARS3 RSRP1 PPP1R2 KLHL8 LMTK2 SLC25A40 SEC24B SIRAL1 MUC20 KIF20B FBH1 TMEM135 GALNT10 SCML2 NMRK1 POC5 NCAPG ETFDH EMC2 ACTR6
PPIP5K1 STAT2 ITGAM AKIRIN2 EEIG2 DESI2 ZNG1A SFPQ SSBP2 COPA SEMA6C TMEM14A CDPF1 TXNDC16 COPS8 MTF2 CBX1 BCORL1 USP33 GLCE ELMO2 METAP2 PPTC7 TXNRD1 PBRM1
NRIP3 DPY19L1 C5 KDM6A NCAM1 MCM3AP DENND1A CCDC50 POLE4 STAU1 IL10RA TMOD2 STMP1 KHDRBS3 EXOC5 H2AC6 PIP4P2 HNRNPH2 PLD2 SPNS1 CDCA2 ZNF83 SQOR SLC38A1 UXS1
BLOC1S2 GXYLT1 SP8 CDK13 SETX DEPDC1B TMEM169 TRAIP SNAPIN EIF2AK1 NUDT15 RMC1 NIPBL DHCR24 SRPK2 DUSP12 ATF7 ABI2 LMO7 NOMO1 SPICE1 CEP104 CYB561A3 FAM114A2 SLC2A13
TERF1 ABAT RPS27 PHACTR2 CLIP2 MYO9B ATF3 ITFG2 EXOC4 SLFN5 NUDT19 UBLCP1 ARID4B PCTP IMPDH2 TBC1D7 BMP2K ILK SLC25A24 SMC5 GTSF1 BUB1 OTUD7B NFKBIZ BCKDHB
TMEM175 PTPN12 ADAM28 SLC4A8 VCL DEPDC1 C1orf226 ID2 KSR1 NANS RAB11FIP1 SPATA31F1 MAPK14 APOLD1 MORC3 ELP4 TUFT1 PCM1 DMTF1 FUCA1 ANO6 ERP27 MITD1 RWDD2B SLC38A3
ZSCAN30 UBP1 PPARD PCYOX1 UBAP1 PHF3 AHI1 TIPE1 RNF14 TRAM2 ARRDC4 FOS ACOT9 EXOC6 SH3BP5 STRN NR3C1 PRICKLE1 ADA2 NBPF20 TTLL1 KRTCAP3 ARL3 CCNA2 TRIP4
NRBF2 CAP1 ELAC1 TBC1D4 MGAT4A IMPACT DAG1 CTR9 EPS15L1 CYP1B1 TNFAIP3 STXBP1 SRR MZT1 TBCCD1 CLMN ABI1 TMEM179B BBS10 FAM228B RPS15A EXOC2 NCF1 PPM1A C1orf52
BCL3 GLS2 WASHC4 TOP2B OGA TMEM260 CAPN7 AHCYL1 CCNI BIRC3 NCK1 MOV10 ERP44 USP4 CDCA8 EXOC6B BTG2 UBR2 ETS1 KDM5D PDCD6IP INTS7 COG5 BCL10 BBS2
SFTPA2 CREB3L4 RBBP6 ZUP1 UBAP2 GPC5 AQR HSD17B4 CALCOCO2 IL18 COL5A2 DYM PAPSS1 STRIP2 ZNF24 SS18 OGFRL1 FARP2 SMIM29 CASP7 FAM220A RAD21 RCAN3 UBE3C RNF135
TMBIM6 RRM2B VPS29 LPCAT3 ZNF280C PRKCB PHLPP2 KRCC1 IGBP1 HDAC3 COQ5 ATP6V1A MAN2A1 B3GALT9 PHF7 AK9 KIF11 SCYL2 CEMIP2 PIP4K2A PNRC2 MOB1A GSDMB AMZ2 SLC35A5
IGSF22 CTNNA1 CLCN3 NSF UBE2B CSGALNACT2 COPB2 ARHGEF11 ZFAND5 TRIB1 TTC19 NLK TP53I3 LTN1 RIC1 TRIM23 MYCBP2 PDK3 ZFYVE1 CARD8 PTTG1 SESN1 MEGF9 SMCHD1 MARCHF7
EIF4G2 RTF1 STIM1 TUG1 OAT FLOT1 TRIP12 CGGBP1 UBE2F LUZP1 ZFAND3 TLN1 WWP1 SURF1 SLC26A7 QSOX1 TRIM66 RSU1 CCNB2 CLEC16A TCEA1 PKN1 NFIL3 GOLGA7 ZNF664
HCLS1 NSUN2 PLEKHM1 CTBS SMAD5 PPM1M SIRT4 ATP6V1B2 GIGYF2 TRAPPC6B RCBTB1 BRAF BNIP3 TSNAX G2E3 KNL1 MAPRE2 RNF146 PLCG2 PDE7A IFI16 PABPC1 POLR3GL SNAP23 IFT172
UBB EFR3A PPP2CA AGTPBP1 RAB8B SGTB SLC50A1 LRRC28 SMPD1 DPYD HERC4 ZC3H11A MCL1 SMG6 C4orf33 KANK2 SDE2 NBAS ACSL3 AFF4 MYL12B TNF CHCHD7 ALDH6A1 HMGCL
DNAJB2 ZMYM1 SAP130 ZDHHC21 RAB12 WDFY3 RAPGEF6 NR1H3 RNF11 SGK1 FHIP1B ADAM9 VAMP7 ACVR2A VPS13B NUMB BRD7 STK17A RB1CC1 RECK ASPM RABGAP1 SH3BGRL AK6 NDRG3
TANC2 CCDC18 SMURF1 RPS6KA2 NXN RPAP3 ETNK1 ARL15 ZWILCH TBC1D8 LRCH3 YTHDC2 CLINT1 MCMDC2 DNM3 TSGA10 USP34 TLN2 SWAP70 ITGAV MCTP1 PRNP CDC25B ECT2 GABARAPL1
TBCE ADD3 RAPGEF2 H2AZ2 CYB5R4 MMGT1 TBC1D31 MAGT1 DHRS7 SERINC1 TMEM50A MINPP1 ENDOD1 ZNF311 PRKCSH MLH1 OMA1 MINDY3 CZIB SNX15 RAD51C KIF14 NEK7 YES1 SP140L
GSK3B MON2 ORMDL2 CD59 RUNX1 NCAPH FTH1 PLEKHO2 ATP7A LHFPL3 FBXO30 BTBD9 ITM2B SMAD4 TBC1D16 IDH3A PSMB9 ZMAT2 MED20 SERPINB9 SENP2 CCDC14 STK38 MRPL40 FMNL3
RALGAPA2 ZDHHC20 TMF1 RIOK3 ZNF300 POLG2 ERMAP HLTF GPBP1 SLC25A21 SARS1 HP1BP3 SON VPS13C RNF19B ZSCAN32 OCEL1 SEMA4F PHTF1 KDM3A CDC14A CEP78 CDKL5 PCYOX1L HERC1
PLAGL1 STX16 DENND4C NPTN CLIP1 PAFAH1B1 ZC3H10 TULP3 OTUD1 CDKN3 CYTH1 UBA3 CENPA EGFL7 PTPRA ODF2 MYL12A VWA5A SPAST INPP5K NXF1 ANKRD50 LEPROT TTC3 DYNLRB1
DIAPH3 GDI1 PARP4 TPMT TAB3 MGST3 EHD4 RBM4B ATMIN CCDC77 MED13 RANBP9 PRKAG1 NBR1 PLRG1 KLF10 WAC RIPK1 SGCB COG4 ELOVL1 TENT5C HNRNPLL FBXL3 ACAP2
NLGN2 MYO9A CNOT4 SUOX KLHL7 RCOR1 GRHL1 ACO1 TRIM5 LAP3 METTL9 PLGRKT DDX59 RBM5 INTS8 DNAJB4 KCTD9 USO1 STK39 STAT1 STAC3 NSUN6 RAB3GAP1 DENND5A MYO10
AFDN EIF2B3 REPS2 IQGAP3 XRN2 GLMN TMCO1 CALCOCO1 HIBCH HOMER2 ISCA1 PANX1 PSMD2 HGSNAT STK40 DYNLL1 CTSB XPR1 ILRUN ALS2 SLC35A1 MSH3 KIF3A MAP3K3 NUP58
ABCA5 PPFIA1 CUL9 CLDN12 IDI1 KIF13B SYCE3 MIOS DPP3 ENO2 TESK2 CDYL2 KLHL2 RPL36AL MMAB PIAS1 CAPRIN2 POLR2A TMEM86A STK24 MAP3K8 ANKRD24 NRDC ZNF333 ADIPOR2
ATOSA ARHGEF2 AK1 FRRS1 FAM13B PRKD2 TINF2 SYNRG DDX50 MOB3B CEP70 PAQR3 NCAM2 PRPSAP2 CHST11 ACADSB MVP KIF18A KIF15 SCARB2 OSTM1 NPC2 GCLC PPP3CA ATP13A2
LEMD3 PLD3 CD46 NUCKS1 TMEM187 CDYL KDM1B BRIP1 CHSY1 PPP6R3 ACAD10 RAB18 LYRM9 ARID2 MORC2 NIN GPSM2 PBX3 RNGTT PJA2 HMGB1 CKAP2L CDKN2B SPIRE1 LYN
YTHDC1 AP1G1 VEZT CENPE NEIL3 DMXL2 CHEK2 CHST2 GPHRA AASDH FGFR1 CCDC82 EPG5 RACGAP1 SLC12A6 HAUS3 ELL2 EPHX1 IFT52 ABHD3 GPR75-ASB3 PRIMPOL NFE2L2 PSMD10 ZMYM5
PSIP1 NEDD1 KCNC3 SQLE OSBPL11 DDX5 BBS7 TRIM33 ACER3 MPHOSPH9 CKAP5 DROSHA ACYP2 LACTB DYNC2LI1 HADHB WDR91 ABHD4 CYLD ATP6AP2 PHF20L1 TAF12 ACSF2 ZCCHC24 SUN1
FYN FANCM CMTM6 CAAP1 VPS45 TTC17 TIPARP CDC25C TMEM123 DNMBP FBXO10 ATP11B AOPEP GDAP2 GSTCD CDC42SE1 DNAJC1 TRIM62 TACC1 CD82 DYNC1LI1 FAM120AOS CACFD1 UBL3 TG
BRD8 SYNM GCC2 USP25 EXT2 TIGD6 TSC22D3 NUF2 TGFA DUSP6 RPGR CERT1 NEK2 FER GGPS1 PODXL COG6 SYNJ1 NMNAT1 AHR CPT2 PRKAR1A SCLT1 TMEM131L CRTAC1
FCHSD1 VANGL1 MKRN1 MNAT1 FAR1 KMT5A SPTAN1 APPBP2 WDR26 CCNA1 ALG13 TMEM116 UBQLN1 TP53INP2 TECPR2 SRGAP2 ZNF559 ORMDL1 KPNA4 CLCN5 AP1G2 HLCS SKA1 DYNLT1 GAREM1
MYO5A YWHAZ KIAA0586 NLRP4 ATP8A1 RHOC CCDC150 AHCTF1 ANKRD49 SNX19 KAT6A KREMEN1 PPP2R5A ADIPOR1 STX3 GALNT11 SIAE WNK1 ZNF654 SRBD1 PCYT1A GPHN C2orf76 ZNF558 HABP4
ATG2B GTF2E2 BCL11B PBXIP1 GOLM1 SIKE1 EGR1 ITSN1 NCOA3 SESN3 RTN3 EPB41L2 PNISR TANC1 MKNK1 DCXR USP11 DLGAP3 ATG12 BCAP29 MARK3 HEBP1 GALNT2 RIDA NCOA7
ASH2L PRRC2C NUP98 GSR FBXL5 CEP63 WDR31 YPEL3 TUT7 RND1 KIF23 ALG6 IQGAP1 TMSB10 GABARAPL2 RBM6 KAT2B DEGS1 ZNF699 SNX2 AACS NPC1 PCNX4 ACSS2 EMC9
YPEL5 SGO1 RAP1B STRBP ERLIN2 EVI2A BAG4 RPL17-C18orf32 RB1 FRYL SATB1 ARF6 ATP6V0A1 PRDM2 STIM2 ASPH PCMT1 TUBB2A AKIRIN1 KLF4 MICU2 STRADB SUSD6 ATG16L2 FBXO33
SCFD1 GGCX CBX5 GTF3C1 MSS51 PIK3C2A USP15 PRKAR2B METTL25B RAB37 ALDH3A2 PIK3CA ZFP36 HIGD1A BORA PRCP COPG2 FAHD2B ASCC1 PAPLN IFNGR1 IMPA1 DPY30 PIP5K1B MYEF2
SMIM19 CKS1B TOP1 SORBS1 FOCAD NAV2 VPS26A PRMT2 SLC23A1 PAPPA2 SEL1L3 STAMBP PPP1R14C SNN PDE6D MALT1 DOP1A CCNB1 QTMAN RLF ZNF609 EME1 VIM SLC44A2 HHAT
STX7 RMDN1 STAT3 ATP2B1 KDM7A TIMELESS NOTCH2 PSEN1 KIAA1958 KIF4A CARHSP1 GNS ABCD3 JAK1 EML6 KIDINS220 NGLY1 NPL CPQ RALGPS1 SCAF1 TSPAN13 PCLO NCEH1 NKAPL
CEP85L VPS4B TPX2 DNAJC13 ROBO1 SLC30A9 SH3PXD2B HEY2 ERMP1 ZNF117 SERINC5 SAMD8 ARHGEF3 ARSD NFU1 NAP1L1 CCDC69 RSPH3 MTCL1 LPIN1 TRIM44 MARF1 PIK3R1 FIG4 AAGAB
EFCAB11 DCP2 SNX24 SECISBP2L CD47 LITAF STYXL1 LPIN2 NT5C2 SARAF ZSWIM8 IGF2R TTC12 STOX1 ELMOD2 MYO1D MARCHF2 MARCHF6 UACA B2M WDR27 POLK FBXO11 ENC1 TMEM41B
EIF1 MAT2B PIGX LFNG BIN2 ZFAND6 KLHL5 GSTM2 GPBP1L1 TSG101 TNKS2 EGR2 HUWE1 PTGR2 ENTPD5 SEC31B RSBN1 SLC35D1 CCNG2 MTPN SC5D MED14 ABRAXAS1 ZFYVE16 ATPSCKMT
TMEM71 ARLN H2BC21 CRY1 ZC3H6 BTBD1 NFATC3 GNPTAB PPP1R10 SNAP29 PSEN2 SLC6A8 SEC23B HPS5 NRBP1 MAN1A1 CDC5L R3HDM1 MAPRE1 NUP37 MAP4K3 ADD1 THUMPD1 LMBR1 AAMDC
KIF20A KIZ USP9X COPZ1 IQCN NUDT7 MTMR9 KIF5B DLGAP4 WWC3 ERRFI1 APLP2 TANK SEMA4B GTF2B ALAD SDCCAG8 ATP6V1H FAM234A ZFAND1 CRLF3 CACUL1 ZNF92 RNF115 EVI5
KHNYN RAP1A PMAIP1 HMCES VTA1 AP3M2 ZFAND4 GAS2L3 VRK3 SRGAP2B PREPL SWT1 PRUNE1 CLSTN1 TTBK2 IL10RB BICDL1 WDR70 PKP4 POPDC1 HDHD2 TMEM65 GOPC SIRT1 GGH
BIRC2 SETD2 C3 CDC42SE2 FRMD6 RAD17 C6orf120 NCOA1 STX12 TUBGCP5 ANLN NFKB2 APBB3 TGIF1 SIPA1L2 C17orf114 RNASEL FXR1 RASA2 DCT BCLAF3 CPEB4 TMEM106B PPP6C CHMP7
SLC2A6 UBE2V2 KIF2C C6orf89 BZW1 ELOA TGM2 REPS1 CCSER2 GPATCH2L SPA17 NDRG1 CALM2 PDE3B ARL13B AP3S1 DACT3 ASNS NEK9 COMMD3 CLIC4 MIA3 FBXO48 FEZ2 PRRG1
UBA6 KRTAP11-1 KIAA0513 USP45 MAP2K1 TXNIP TBCK MANBA HS2ST1 RALB NPTXR AP3B1 BMPR2 RAB10 SERPINB1 HECTD4 RRAGA TASOR PCNX1 SMC6 RAB6A HBEGF RFTN1 TCAIM ENTPD4
SND1 THADA FECH NOMO3 DDHD1 CAPN5 ACBD3 CORO1C PHLDA1 ZC3H13 GTF2H5 KIF1B ERI2 STAU2 METTL23 USP28 CYFIP2 CEP57L1 LTA4H GOLM2 ETV3 CTNNB1 KTN1 CFAP70 PTP4A2
MADD HNRNPA2B1 FOSB USP47 RETSAT TMEM8B SAMTOR EFR3B ARL2BP ARIH2 CHMP5 RSRC1 PSPH KLHL24 TSC22D2 PGAP1 APAF1 RABGAP1L GPCPD1 SESN2 BLTP3B IL6ST SMAP1 MAP1LC3B PHTF2
AP4E1 TP53BP2 ANKS6 LZTS3 SLC6A4 ZC3H14 PLSCR1 HMGN2 RCBTB2 GLG1 WDR11 CENPF TAF13 ASAH1 SCML1 NDE1 HYCC1 TAF15 HEXB NCAPD2 OSBP GARRE1 PTGES2 PEX3 TMEM182
ZNF260 TOR1B CD83 TYW1B FIP1L1 OSBPL8 TRAFD1 TTC21B HEATR5A TBC1D5 DIAPH1 C21orf91 ZNF277 ZRANB1 ANXA7 PPP1R13B TBC1D20 TRIM36 OS9 CDK14 NUSAP1 SRP54 MAP3K7 APLF PKN2
CSTA TAF10 TPTE2 CHUK NPEPPS HECTD1 ANO10 PABPC1L FMO4 PITPNA HBP1 SRSF5 DOP1B TTC13 ARHGAP9 PIF1 ZSWIM6 PIBF1 RNF141 PLOD1 NDFIP2 BRCA2 RELB YWHAE SEC11A
ADAT1 PPP1R12A ANKRD13A STXBP3 FGFR3 TAF3 THOC2 PDPK1 PDLIM5 FGFR1OP2 PTGS1 HNRNPUL2 HMMR FAM120B TRAPPC11 TNFAIP8 CD48 CKS2 CDC40 NQO2 CADM1 RNFT1 MNMIP1 TCAF1 ANKRD26
AZIN1 DHX40 PI4KA HDAC6 SMARCA5 HSF4 DHDDS

Down-regulated or lower (837):
CXCR3, INO80D, PKIB, GIMAP8, SLC12A7, ICMT, TACR1, XYLB, VARS1, AIMP1, MMACHC, LRRC45, HRAS, TMEM43, FKBP4, PSMB5, RRP12, GNA15, THRA, C8orf33, TGIF2, DBNDD1, HTRA3, JRK, ZNF335,
RANGAP1, MCAT, NR1D1, ACOT11, ADRB2, ZC3HAV1, CCR1, CTDSP1, PPIB, TUBGCP4, CDAN1, SPINT2, SIGLEC6, UCK2, RRP7A, FANCG, EPOP, ITPKB, KRABD3, MLC1, NRG4, MT1F, DNAJC5, USP20, CCDC106,
TMEM102, ZBTB47, ZFP36L2, AP1S3, KRI1, FCER2, ACY1, ZNF526, NCALD, UMPS, ACSL5, CFP, SLC2A5, BLOC1S3, SLC39A13, HPD, CCDC142, GPR183, LILRB4, VENTX, POLE, MTMR1, MLLT6, PALM2AKAP2, NCBP2AS2,
HOMER3, PDE4DIP, SHE, RIPOR1, COL27A1, NAT9, TIMM17A, CFAP298, SORBS3, TBXAS1, BAG1, FLT3, HMGA1, PTAFR, SLC39A7, HYAL3, STOML2, RGS14, IPO4, KAT2A, POLE2, ZNF362, ST3GAL3, SLC27A5, MTFP1,
HGH1, TMC8, SLC20A1, CLTCL1, HPS4, SEPTIN8, ANKLE1, FAM107B, SPC24, CCDC137, TOR3A, CERK, SLC5A6, PSMG3, SDK2, MYO19, DENND1B, TLCD3A, MRPS16, RFXANK, IGSF10, CUEDC1, LOC102724560, SLC7A5, NAGPA,
CHST4, RELL2, MYBPH, IRF8, ARMC6, PAQR4, IRF5, UNG, MELTF, TAGAP, GCSH, ZBTB33, TOMM40, DTYMK, ETV6, F2RL3, MLKL, EMG1, RAB27A, ZNF830, PPY, SORD, DNPEP, SEMA4C, ANAPC13,
USP36, SNU13, MRAS, MCM3, GATD1, FARSA, NUDT3, SEPHS1, NOP16, JMJD4, SINHCAF, SEPTIN6, RASSF1, DDX51, PPIL2, WDR90, DPH2, TMEM222, RNASET2, NXT1, TFAP4, ST3GAL4, NLRX1, PAFAH1B3, IKZF4,
DERL3, ELAC2, ZNF629, PODXL2, C11orf21, ONECUT2, SOX4, RBMXL1, NEURL4, CMPK1, STARD8, NOL4L, RXFP1, SRRM5, RPN1, MCM5, TSR1, NKG7, ALG3, TMED3, SERPINH1, ANXA6, ZNF550, POMK, FOXJ3,
ZNF438, SLC38A5, AMER1, MYO1E, SEC61A1, CXCR2, KIF17, HSPA1B, GNL1, REEP3, EME2, PSME2, JADE1, PLEKHG3, SLC17A9, TSPAN32, C15orf61, CIAO1, DNAJC9, TMEM177, KCNN4, FAM216A, DCTPP1, FAM53B, DNAJC2,
HYOU1, SPRYD4, APOC1, PTGIR, DNAJA3, MMP14, SLC39A14, ZNF32, NRROS, APEX1, LILRA2, CXCR4, SFMBT2, FAH, SACK1H, TMEM33, UBQLN4, MACROH2A1, PTGER4, NAGLU, TFEC, MS4A6A, MPO, RPL7L1, CCND2,
WDR76, SAMD10, TAPBP, SLCO4A1, EARS2, DESI2, MRPL33, SPNS3, ADSS2, KCNQ5, ANKRD28, B4GALT2, PHB2, LRRC27, MFSD2A, VILL, ASIC1, GEMIN4, AFF3, DGCR8, TMEM183A, MTHFD1, DDX11, WDR12, NAIP,
BCKDHA, TRIM65, GNL3, SFXN2, TWNK, PALD1, CACNA2D4, MRPS7, CYTIP, NR2C2AP, PA2G4, GALP, VAMP8, OPN3, TRIM46, FBXW9, KHK, SLC4A11, TNFSF13, AKT2, RNF44, ZNF276, MACROH2A2, QTGAL, PDIA6,
COMMD4, KCNE5, PTK2B, MANF, IL31RA, STOX2, DIXDC1, MRTO4, AGMAT, IGF2BP2, CCR2, RAB7B, IFITM2, UXT, GTF3C6, NECAB2, SLC27A3, PDIA4, CD101, RNF169, VMA21, MFNG, RNASE2, FEN1, TUBA4A,
TNS1, EXOSC2, HSP90B1, XAF1, COL24A1, COMMD9, RBM19, NSMAF, CALHM2, MYCBP, SLC22A5, ZNF202, DDX56, TNFSF13B, LTB4R, JADE2, ETS2, BRD9, LSP1, ENOSF1, ACOD1, DENND10, GOLGA8R, TRIM14, AMPD2,
MRPL15, ALDH1L2, WDR74, P2RX5, KCNK6, UNC13D, HSPA1A, CANX, PCED1A, ZNF512B, PALS2, PDE4A, TUBA8, ADD2, SNRPE, LDLRAD4, COLGALT1, MCM4, AP4M1, UBIAD1, C11orf68, TNPO2, LPCAT1, HAPLN4, PTPN22,
MSTO1, LGALS9, SUSD3, HPS6, FASTKD4, ENPP2, LZTS2, CNPY2, ABCF2, ZNF121, TTYH2, EPHA1, C9orf78, ZNF142, MUS81, TCF19, ITGAL, FRY, CYBC1, RRP1B, LGALS12, SCIMP, ZNF74, SCO1, EDEM3,
MARVELD1, PSTPIP1, LRRC14, GOLGA8N, PPFIA3, FUT4, GPT2, PRDX2, WDFY1, AEN, MGST1, MAPK12, ARFRP1, PRMT7, SLCO1B1, EIF4EBP1, E2F2, BTF3L4, TRMT2A, TOMM5, PKD1L3, SPCS3, MS4A4A, PRKACB, LETM1,
SPINT1, ADNP, FCHO1, MOCS3, SPON2, RAB34, MAN2A2, GGT5, ZNF532, CISH, SLC35C1, SURF6, ADCY8, TEC, RRP9, PLPPR3, RRM1, TTLL12, PHF19, PLXND1, BCL11A, BLTP3A, SLC37A4, FTSJ1, CERCAM,
BEX2, FES, ANKRD9, TBKBP1, MS4A3, PDIA3, LGR4, DKC1, METTL8, RPL22L1, GBGT1, MPDU1, SIGLEC7, TGM5, STEAP3, CSF1R, HNRNPDL, SPTLC2, GRPEL2, ACOT2, PLAC8, KYNU, MYADM, POLR3H, FGR,
ZNF263, HILPDA, CIAO3, DBN1, CD244, TRIM16, HLA-DPA1, RELT, SLC22A16, RNASEH1, NINJ2, ZNF749, SLC27A2, ARTN, LRRC34, SLC35B4, TRIAP1, MARCHF9, MRPL17, HSH2D, SPOCK1, HSD3B7, CLASP1, UBTF, URM1,
FBXL6, ZNF324B, SIRPB1, SERPINB8, ZNF395, TYSND1, CD163L1, ARMH1, PLCXD1, HLA-DRB1, ZNF783, CCAR2, SELPLG, FCHSD2, TERT, ACP3, LDHB, NCS1, METTL21A, CABLES1, NUCB2, DRC8, QTRT1, CRELD2, DLX1,
ZNF114, RCAN1, RBBP4, PYCR1, LYZ, NAT8, OBSL1, TPM2, NPM3, CCT6A, SLC39A6, FHIP2B, PLXNB1, HELLS, SCARB1, CSPG4, IFRD2, CALR, FBXO41, UBL4A, MEIOB, KLK1, ERP29, SLC1A3, VEGFB,
CES1, FBP1, CLPX, GPR35, MUC19, CPNE7, CLCF1, XPOT, RPL9, ZSCAN12, ENTPD6, CD36, GIMAP6, ALYREF, DOK2, HPDL, ARHGEF10, ZNF692, NME1, PDLIM2, BMP1, THBD, TRMU, TMEM121B, GLB1L2,
HSPA5, SUSD1, FCGRT, TFR2, MTMR11, PIGBOS1, BYSL, PHF10, SLC35H1, EDC4, CLN3, ASS1, FOSL1, MED22, CGREF1, PLD6, UBXN11, POLR1G, NABP2, IGF2BP1, HAUS2, RAD51D, PECAM1, P2RY2, ATP13A1,
E2F1, PLOD3, GPR85, MYO7A, LOC112694756, NCOA3, THBS4, PREB, SLC12A9, EML3, ACSM3, MYO18A, PTGES3L, AKAP1, PFAS, F13A1, NBEAL2, EHMT2, TMEM97, MMS19, TCOF1, MTAP, GALNT6, LDHA, TAPBPL,
SERPINF1, CHI3L1, EXOSC5, NLRC3, SRPRB, RBM15B, ACVR2B, WIPF1, ENTREP3, MRPS2, INHBA, DDN, GIGYF1, RAD9A, ITGB7, ZNF337, IL2RA, CIDEB, PDZD7, WNT10B, CCDC78, PTPN7, ZNF367, WDR49, EML2,
CLPP, TIMM44, GRWD1, EI24, RANBP1, PM20D2, SERTAD3, PES1, SLC15A4, GPR160, TMEM143, UHRF1, WDR4, CDK4, APOC2, FAM32A, ALDH1B1, TCF7L2, LRRC8D, B3GNT7, SLC43A1, TXNDC5, QPCTL, SLC39A3, PKN3,
BDH1, UGCG, CLN6, MYC, SIRPB2, MATK, MAP4K1, GGCT, GLIPR1, ST8SIA4, ASGR2, LTK, ADGRG5, NOL6, SRMS, SLC25A19, TNFRSF14, HDDC3, CIITA, RET, TRIP6, DIRAS1, PCDHGA5, TPM4, ZNF354B,
VIT, ATIC, SMG5, MICAL1, NME4, ANXA1, PNN, MARS2, PLD4, IFITM1, ATL3, UROD, ATP8B3, HAL, ST14, P2RX1, TMSB4X, SYNGAP1, ARHGEF18, NCAPG, S100B, RFC2, ZMYND11, MYBBP1A, E2F8,
MRPL50, METTL26, ADAT2, SLC43A3, SLC28A3, TMEM229B, SLC9B2, ENTR1, DEPDC5, SRGN, PRXL2B, SFXN1, WDR6, ITPR3, ENG, GNAQ, SLC19A1, AHRR, ABHD15, SLC29A1, MCM6, ZNF689, RPUSD4, PHLDA3, TLE5,
COA7, NLE1, TUBB, MILR1, CTDNEP1, TIMCC, PIGB, IRAK1, TTC7A, DDX17, CCDC86, MEX3A, HLA-DRA, LY86, TOE1, PRDM15, TRPM2, UFC1, BCCIP, MS4A4E, HSPB1, TSPOAP1, TIMM50, WDR77, PRR3,
MCM7, GMPPB, KCTD15, S1PR3, C1orf216, AHNAK, ANKRD13B, IL16, HDAC2, PDP2, C19orf38, IMP4, MGLL, PUS1, GATD3, HERPUD1, CNBP, ALKBH2, SLC7A1, ATP5MC1, GPATCH4, IRX3, RASGRP2, XPO5, B3GALT6,
FBXO6, ARHGEF39, LTBP4, CYSLTR1, HRH2, PDIA5, REXO4, JMJD8, KCNK10, IL12RB1, PSD4, ZNF574, MGAT4B, MANEAL, TRUB2, ATP1A3, PAICS, EIF1AD, CCL23, APOBR, MPEG1, SALL4, SYTL1, AIF1, SHISA7,
NAIF1, PRORP, EMB, POLR1B, CTSG, NMUR1, IGFBP4, DNAJB9, GINS3, SENP6, RNASE3, FABP5

Gene set: GSE103068 0 V 3 VOLASERTIB HUMAN
Study: GSE103068
